Mitochondrion Protein Composition PMID16615899
Homo sapiens, Enrichr library HDSigDB Human 2021

Study: PMID:16615899
Set type: gene signatures collected for Huntington's disease research
Resource: https://www.hdinhd.org/

Genes (301):
AADAT, AASS, ABAT, ABCB7, ABCD3, ABCF1, ACAA1, ACAA2, ACACB, ACAD10, ACAD8, ACADL, ACADM, ACADS, ACADSB, ACADVL, ACAT1, ACO2, ACOT1, ACOT2, ACOX1, ACSF2, ACSL1, ACSL6, ACSM1,
AGXT, AGXT2, AIFM1, AK2, AK3, ALDH1A1, ALDH2, ALDH4A1, ALDH5A1, ALDH6A1, ALDH7A1, AMACR, APOOL, ATP5F1A, ATP5F1B, ATP5F1C, ATP5F1D, ATP5F1E, ATP5F1EP2, ATP5ME, ATP5MF, ATP5MG, ATP5MGL, ATP5PB, ATP5PD,
ATP5PF, AUH, BCKDHA, BCKDHB, BDH1, BPHL, C3, CAPZA1, CAT, CEP350, CHDH, COBLL1, COQ7, COQ8A, COX4I1, COX5A, COX5B, COX6B1, COX6C, COX7A2, COX7A2P2, COXFA4, CPOX, CPQ, CPS1,
CPT1A, CPT2, CS, CTH, CTNNB1, CTSA, CYC1, CYCS, CYP27A1, DBT, DDX1, DECR1, DHRS4, DHRS4L1, DHRS4L2, DHTKD1, DHX30, DLD, DLST, DMGDH, DNM2, DNM3, DST, ECH1, ECHDC3,
ECHS1, ECI1, EIF2S3, EIF2S3B, EIF3A, EMC8, ENDOG, EPHX2, EPS8L2, ERI1, ETFA, ETFB, ETFDH, FAAH, FDX1, FDXR, FECH, FH, FIS1, GCAT, GCDH, GLRX5, GLUD1, GLUD2, GLYAT,
GLYCTK, GOT2, GPT2, GRPEL1, GSTK1, GSTZ1, HADH, HADHA, HADHB, HEBP1, HIBADH, HIBCH, HINT2, HMGCL, HMGCS2, HOGA1, HSD17B10, HSD17B4, HSD17B8, HSD3B1, HSD3B2, HSDL2, HSPA9, HSPD1, HSPE1,
IARS2, IDH1, IDH2, IDH3A, IDH3B, IDH3G, IMMT, ISOC2, IVD, KMO, KRT10, KRT13, KRT14, KRT17, KRT19, KRT5, KRT6A, KRT6B, KRT6C, KRT72, KRT73, KRT8, LACTB2, LETM1, LONP1,
LRPPRC, LRRC59, MACROD1, MAOB, MAP4, MCCC1, MCEE, MDH2, MGST1, MLYCD, MPST, MRPL12, MRPL27, MRPL28, MRPS23, MRPS7, MT-CO2, MTARC2, MTCH2, MTHFD1, MTX2, NCKAP1, NDUFA10, NDUFA13, NDUFA2,
NDUFA5, NDUFA6, NDUFA7, NDUFA9, NDUFAB1, NDUFB10, NDUFB3, NDUFB5, NDUFB9, NDUFC2, NDUFC2-KCTD14, NDUFS1, NDUFS2, NDUFS3, NDUFS5, NDUFS7, NDUFS8, NDUFV1, NDUFV2, NIPSNAP1, NIPSNAP2, NIPSNAP3A, NIPSNAP3B, NNT, NUDT7,
OAT, OGDH, OGDHL, OTC, PC, PCCA, PCCB, PDHB, PHB2, PMPCA, PPA2, PRDX3, PRDX5, PRXL2A, PSAP, PSME1, PTGES2, PUM3, RMDN3, RPL11, RPL18A, RPL31, RPL37A, RPL37AP8, RPL38,
RPL4, RPL5, RPL8, RPN1, RPN2, RPS3A, SACM1L, SARDH, SCP2, SDHA, SDHB, SHMT2, SLC25A1, SLC25A10, SLC25A12, SLC25A13, SLC25A15, SLC25A22, SLC25A3, SLC25A4, SLC25A42, SLC25A5, SLC4A1, SOD2, SRPRB,
STX16, SUCLA2, SUCLG1, SUCLG2, SUOX, TFAM, TIMM44, TMEM33, TOMM22, TRAP1, TST, TUFM, TXNRD2, UGT1A1, UQCRB, UQCRC1, UQCRC2, UQCRFS1, UQCRFS1P1, UQCRQ, VAPB, VDAC1, VDAC2, VDAC3, VWA8,
ZNF880
